Gene list: CPC019 PC3 24H-BRD-K77480336-10.0
Species: Homo sapiens
Database: Enrichr library LINCS L1000 Chem Pert
Set type: genes differentially expressed after treatment with a drug or compound
Resource: https://clue.io/

Up-regulated or higher (21):
EIF4E, NQO2, CIB2, VPS26C, AURKA, RPA1, REEP4, RREB1, CEP104, RBPMS, WSB2, EDA2R, FAM149B1, SMC1A, CYP3A43, SOX11, CD4, ACKR4, NOL7, WNT7A, CUL4B

Down-regulated or lower (17):
CORIN, LDHC, CLDN18, ABCA1, AGPAT1, TSPAN4, ADSL, NPC1, BZW1, CDHR1, CPA2, DNASE2, IL17RC, PGRMC1, RBM15B, ATP6AP2, PTPRC
